Organism: Rattus norvegicus
Source: Enrichr library TG GATES 2020
Set type: genes differentially expressed in rat or human cells and tissues after a compound
Resource: https://toxico.nibiohn.go.jp/english/

Genes (617):
Abhd13, Ackr4, Acvr1, Adamts1, Adap2, Adar, Adra2b, Aftph, Agl, Aifm2, ALDR5, Alkbh2, AMD2, Ammecr1l, Ankrd44, Anks4b, Apol9a, Por, Arfrp1, Arhgap32, Arhgef10l, Arhgef26, Arhgef3, Arl11, Arl4a,
Armc1, Arpp19, Arrdc3, Asf1a, Asns, Tat, Atf7ip, Atp1b1, Atp6v1b2, Atxn7l1, B4galt6, Baiap2l1, Batf2, Bcl2l11, Bcl6b, Bcor, Bmp6, Brd10, Brms1l, C11h21orf91, C13h1orf115, C1h11orf24, C1h19orf12, C1h19orf48, C1h6orf120,
Cars1, Ccdc125, Ccdc127, Ccdc66, Ccdc77, Ccl26, Ccn2, Cd83, Cdc40, Cdip1, Cdkl5, Cdkn1a, Cebpb, Cebpz, Cep57l1, Cep76, Cfl2, Cgn, Chd7, Chic2, Chlsn, Chmp1b, Chn2, Chordc1, Ciapin1,
Cinp, Cirbp, Cldn25, Clec14a, Clec4m, Clk4, Cmpk2, Coa4, Coq10b, Cpb1, Cpsf6, Cpt2, Crcp, Creg1, Crem, Csk, Cstf2, Ctdsp2, Ctsl, Cxadr, Cxcl11, Cxxc5, Cyfip2, Dbr1, Dcaf13,
Dcaf7, Dcp2, Ddit4, Ddx21, Ddx60, Deptor, Dhx58, Dimt1, Dipk1c, Dipk2a, Dlc1, Dnaaf10, Dnajb9, Dnmbp, Dram1, Dtx3l, Dusp1, Dusp14, Dusp6, E2f5, Eef1e1, Efna1, Eif1a, Eif2ak2, Eif2ak3,
Eif2b3, Eif4e3, Eif4ebp1, Ell2, Enc1, Eola1, Eppk1, Eps8l2, Ercc8, Esco2, Evi2a, Evi2b, Exo5, Exph5, Fahd1, Fam13b, Fam180a, Fam20c, Fam222a, Fam222b, Fam89a, Fbxo30, Fbxo34, Ferry3, Fgfr3,
Fhip2a, Fhl2, Flrt3, Fmo2, Fmr1, Fnip1, Foxa2, Foxa3, Fxyd1, Gadd45b, Gar1, Gas5, Gata4, Gata6, Gch1, Gclc, Gin1, Gipc3, Glcci1, Glyctk, Gnb5, Gnl3, Got1, Gpm6a, Gpsm2,
Grem2, Gstp1, Gtf2h1, Gtpbp4, Hace1, Heatr1, Heatr3, Helz2, Herpud1, Hmgcr, Hmox1, Hnrnpdl, Hsd17b2, Hsf2, Htatip2, Hykk, Hyls1, Iars1, Ice1, Icoslg, Id1, Id4, IFI211, Ifnar2, Ifrd1,
Igfbp1, Igip, Igtp, Il1b, Il1rn, Ildr2, Insig1, Insig2, Irf1, Irf2bp2, Irf2bpl, Irf6, Irf9, IRGM1, Irgm2, Irs2, Irs3, Irx1, Jcad, Kank1, Kank2, Kbtbd4, Kcnj8, Kctd5, Kctd6,
Kctd9, Kdm5b, Kdm6b, Khdc4, Khnyn, Kif21a, Kin, Klf11, Klf2, Klf3, Klf4, Klf6, Klf9, Klhdc7a, Kmt2a, Kti12, L3hypdh, Lamc1, Larp4b, Limk2, Lmcd1, Lmnb1, Lmo4, Lnx2, LOC100909675,
LOC100909928, LOC100911033, LOC100911534, LOC100911553, LOC100912041, LOC102546420, LOC102547700, LOC102549726, LOC102553917, LOC120102855, LOC500013, Lpar6, Lrif1, Lss, Ltv1, Luc7l3, Lysmd2, Maf1, Mafg, Manea, Map7d1, Mapk6, Mapk8, Mapkapk2, Mars1,
Mdm2, Me1, Med17, Mettl18, Micu2, Micu3, Mid1ip1, Mideas, MINUTE, Mitd1, Mphosph10, Mphosph8, Mtmr7, Mtus1, Myc, Dtnb, Myorg, N4bp2l1, Naa30, Nacc2, Nags, Nars1, Nceh1, Ndrg3, Ndufaf4,
Cdk8, Nfatc2, Nfatc4, Nfe2l2, Nfkbia, Nfkbiz, Nfya, Nfyb, Nifk, Nip7, Nle1, Nmd3, Noct, Nol8, Nolc1, Nop56, Npat, Nqo1, Nr1i3, Nrros, Nsmce3, Ntmt1, Nup153, Nup37, Nup58,
Nupr1, Onecut2, Oser1, Otub2, Otud1, Otud6b, P2rx7, P2ry1, Pabpc1l2a, Pacsin2, Pacsin3, Pak1ip1, Palm2akap2, Palmd, Papolg, Parp14, Parp9, Pcdh20, Pcnx4, Pdcd4, Pdcd7, Pdzph1, Per1, Pex26, Pfkfb3,
Pgpep1, Phf20l1, Phf8, Pim3, Pip4p2, Pla2g4a, Plekhf1, Plekhg3, Pmp22, Pms1, Pnn, Pno1, Pnrc1, Pofut2, Poglut3, Pold3, Polr1b, Polr1f, Ppan, Ppara, Pparg, Ppargc1a, Ppargc1b, Ppat, Ppcs,
Ppm1k, Ppp1r15a, Pptc7, Prcd, Prkab1, Prkd3, Prorsd1, Prr12, Psat1, Psmc6, Pspc1, Psph, Ptpdc1, Ptpn21, Pus3, Pvr, Pxmp4, Pycard, R3hdm2, Rab11fip5, Rab30, Rab33b, Rabgef1, Rad17, Rapgef4,
Rapgef5, Rarb, Rassf1, Rassf4, RBM12B1, Rbm5, Rbpj, Rchy1, Rell1, Retreg1, Rfwd3, Rfxap, RGD1559600, Rgs3, Rhob, Rif1, Rimoc1, Riok2, Riok3, Riox1, Riox2, Ripk3, Rnf125, Rnf138, Rnf144a,
Rnf144b, Rnf146, Rnf151, Rnf181, Rnpc3, Rora, Rpp38, Rps6ka3, Rreb1, Rrp12, Rrs1, Rsrp1, RT1-S3, Rtn4rl1, Rtp3, Rtp4, S100pbp, S1pr1, S1pr2, Samd4b, Samd9l2, Sars1, Scaf11, Sdc4, Sds,
Serpinb9, Serpine1, Sesn2, Sgms1, Sh3pxd2b, Sh3tc1, Sigmar1, Sik1, Simc1, Slc16a6, Rfc1, Slc1a4, Slc20a1, Slc25a15, Slc25a25, Slc25a29, Slc25a32, Slc25a33, Slc28a2, Slc29a3, Slc2a1, Slc31a2, Slc35e3, Slc38a2, Slc38a9,
Slc3a2, Slc41a1, Slc6a9, Slc7a1, Slc7a11, Slc7a2, Slfn2, Slfn5, Smad5, Smim3, Smtnl2, Snx33, Soat1, Sowahc, Sox17, Spata13, Spata2L, Spink1, Spring1, Spry4, Spsb1, Spsb4, Srfbp1, Srsf10, Srsf5,
Srxn1, St7l, Stard13, Stat1, Ston2, Stx6, Sult6b2, Svil, Taf1d, Tbx3, Tdp2, Tead3, Tent5a, Terf2ip, Tet3, Tfap4, Tfdp2, Tfe3, Tgfa, Tgif1, Thoc2, Tifab, Timm8a1, Tinf2, Tirap,
Tjp1, Tm2d3, Tmcc1, Tmem185b, Tmem268, Tmem51, Tnfaip2, Tnfaip8, Tnfaip8l1, Tnrc6a, Tor3a, Tp53inp1, Tp53rkb, Tpbg, Tppp, Trak2, Trib3, Trim11, Trim25, Trim26, TRIM34B, Trim36, Trim47, Trim5, Trmt1l,
Trmt6, Trmt61a, Tsc22d1, Tsc22d2, Tsc22d3, Tsku, Tsr1, Twnk, Txnl4b, Txnrd1, Uba6, Ube2b, Ube2d1, Ube2g2, Unc119b, Unc5cl, Unkl, Upf2, Usp11, Usp36, Utp15, Utp18, Vma22, Wdr3, Wdr43,
Wdr91, Wwc3, Xiap, Xpot, Yars1, Zbtb18, Zbtb35, Zbtb39, Zc3h6, Zcchc24, Zcchc7, Zeb2, Zfand5, Zfc3h1, Zfp207, Zfp213, Zfp280d, Zfp281, Zfp292, Zfp322a, Zfp329, Zfp385b, Zfp455, Zfp467, Zfp618,
Zfp639, Zfp652, Zfp68, Zfp697, Zfp703, Zfp710, ZFP740, Zfp869, Zfp874b, Zfp958l1, Zfyve1, Zfyve26, Zmym4, ZNF436, Zrsr2-ps1, Zswim7, Zxdb

Set: 3hr phorone
